Organism: Homo sapiens
Source: Enrichr library LINCS L1000 Chem Pert Consensus Sigs
Set type: genes differentially expressed after treatment with a drug or compound
Resource: https://maayanlab.cloud/sigcom-lincs/#/Download

Up-regulated or higher (244):
ABHD10 ABHD17B ABLIM1 ACADL ACE2 ACTA1 ADAT1 ADGRF5 ADIRF ADM AKR1C3 ALDH1A1 ALDH5A1 AMIGO2 ANKRD6 ANOS1 ANXA1 APLP2 APMAP APOLD1 AQP1 AQP3 ARHGAP29 ARHGDIB ATP10D
AZGP1 BANK1 BAZ1A BAZ2B BBOX1 BHLHE41 BTBD3 CA2 CADPS2 CALCRL CALML5 CANX CAPG CAV1 CAV2 CCN1 CCN2 CD99 CDC42EP3 CDS1 CEACAM6 CEP55 CHST15 CITED2 CLC
CLU COBLL1 COL4A3 CORO1C CPA3 CPB1 CRYAB CSTA CTSE CXCL9 CYB5A DAB2 DAPK1 DIRAS2 DLK1 DOCK9 DSG3 DTX4 EAPP ELANE ENPEP EXPH5 FABP7 FAR2 FBXL5
FGF13 FLT1 FMO1 FOLR1 FRY FXYD3 GABRP GALC GALNT3 GALNT7 GASK1B GATA6 GATM GBP1 GIPC2 GJA1 GNA14 GNS GPM6A GPRC5B GRAMD2B GREM1 GRIA2 GSTA1 HAUS4
HBB HHEX HMGB2 HMGCS2 HOPX HPGD HSPB8 IL32 IMPA2 IRF8 ITGAE ITPRID2 KANK1 KAZN KBTBD11 KCNJ16 KCNJ2 KIF20A KRT18 KRT19 KRT5 KRT7 LDB2 LRP2 LTF
LY6D LYPD3 LYZ MACF1 MAF MANSC1 MAP3K5 MAP7 MB MEF2C MGAM MGST2 MNDA MS4A3 MSLN MTCL1 MTUS1 MYBPC1 MYL1 MYOF MYOT NCK1 NEBL NEK7 NHERF1
NID1 NNMT NTRK2 NUP85 NXT2 OXCT1 P2RX5 P3H2 PADI2 PAN2 PAXBP1 PCLO PDGFC PDLIM3 PDZK1 PDZK1IP1 PELI1 PERP PLAAT3 PLAC8 PLK2 PLS3 PODXL POLE2 PON3
POSTN PRC1 PROM1 PSMB9 PTGER4 PTPRE RAPGEF5 RBBP7 RETREG1 RGCC RHOBTB3 RNASE2 RNF128 RXYLT1 S100A10 S100A8 S100P SCGB1D2 SCGB2A1 SCGB2A2 SCN3A SEMA6A SERPINA1 SERPINB5 SGK1
SH3YL1 SIK1 SIRPA SLC12A2 SLC15A2 SLC17A3 SLC18A2 SLC1A1 SLC1A3 SLC38A2 SLC3A1 SMAD4 SMPDL3A STAR TACSTD2 TCN1 TFEC TFF1 TFF3 TLR1 TLR4 TM4SF1 TMEM14A TMPO TNFSF10
TNNC1 TNNI2 TPD52L1 TPM4 TPSAB1 TPSB2 TSPAN12 TSPAN13 TSPAN7 TTN UBE2A UGT2B28 VAMP8 WEE1 YWHAE YWHAQ ZFPM2 ZNF652 ZSCAN31

Down-regulated or lower (245):
ZCCHC24, HAS1, UPP1, UROD, GNA11, TMX4, DDIT3, MDK, FGA, MYH10, RPL36, LRP1, SQSTM1, INA, NFKB2, C1R, ALDOA, MNT, FCMR, THBS1, THBS4, ABCF3, LTB, PABPC3, SCG5,
PDIA3, RBP4, UQCRB, SLIT2, CADM1, PCSK1N, NDUFS8, PTGS1, HMOX1, OLFML2B, CP, NFIC, ATIC, PLOD2, HLA-DPB1, EVC, COL5A1, GLUL, MCOLN1, G0S2, IGHMBP2, IGFBP5, PTGES, CES1, MOXD1,
IFITM1, PTX3, LYPD1, PCOLCE, GAP43, COMP, PTGIS, ADAMTS2, FAM162A, UBE2E3, DAP3, HP, LAMB1, CCND1, FKBP11, C1S, CSRP1, TUBB2B, TPST1, DBN1, BAX, ZBTB7A, ACSL3, PHACTR1, SOBP,
BRD4, EIF4EBP1, OLFM1, LRRC15, LYRM4, CHCHD7, STAB1, NMNAT2, PMEPA1, MDM2, EXOSC4, BST2, SFRP1, NFKBIE, CTSK, SRPX, USP22, TSKU, MLF1, RGS20, DDR2, GNAS, SRC, PAMR1, PLEKHO1,
PDPK1, UGDH, PFN2, VGF, TXNDC9, ACTA2, MKNK2, TKT, ABAT, MFAP4, EFEMP1, ZNF423, POLD4, STAT3, QTRT1, MX2, LGALS3BP, PAK6, PLTP, PCOLCE2, SCUBE2, NPIPA1, RRBP1, EIF5B, ATP5F1D,
NNAT, HIRA, MXRA8, GGH, HLA-DMA, COCH, NSMF, GFPT2, ZC2HC1A, CXCL8, DEFB1, INTS6, MECOM, GLI2, IL1B, GPX4, SLIT3, CTDSPL, NPY, LSM5, KANK2, VKORC1, SDS, AREG, GAL,
FBLN1, ALDH1A3, CHL1, SMARCA1, FABP1, NSG1, PLXNA1, RAD23B, LIF, AKR1C2, PGLS, PENK, GPX2, POPDC3, PRKAR2B, TFPI2, SEMA4C, TREM1, MAP2K2, LTBP3, DPT, SERPINF1, BAG2, EPHB2, MSX1,
RPS27L, AK4, SYNGR3, GPI, CCR7, AKR1B10, CYP1B1, ARG2, PCDH9, IGFBP1, NOSIP, GPX3, LIN37, REG1A, CPT1A, CRISPLD2, TAF15, CRLF1, EYA1, PURA, PTN, PCP4, BCL2A1, UCHL1, RUBCN,
TMOD1, MFAP2, FGL1, CLGN, MMD, IFI6, DNAJB1, SLC20A1, FLRT2, LSM7, SYT11, SORBS1, THBS3, FADS1, PRPF6, MRPS16, ZFHX4, CHD3, PLD3, DECR2, LRRFIP1, CAPZB, GTF2IRD1, EMILIN1, GAA,
TCEA2, CTSZ, ENO2, SST, SDC2, DNAJC7, ATP6V1H, PHLDA3, HOMER1, ROBO1, BPIFA1, HTRA1, BDKRB1, MAFG, NANS, CHGA, SLC6A15, MAP1B, FTH1, RETREG3

Set: SA-85148
